# Gemfibrozil_SNU-1

Organism: Homo sapiens
Source: Harmonizome dataset Tahoe Therapeutics Tahoe 100M Perturbation Atlas
Set type: drug perturbation
Association: gene-drug perturbation associations by differential expression of gene following drug perturbation
Measurement: gene expression by RNA-seq

Gemfibrozil perturbation in SNU-1 cell line (Tahoe Therapeutics)

Increased expression (100):
PDE4D DSCAM PDGFC HSP90AB1 HSP90B1 HDAC9 JMJD1C EGFR ZNF608 ZNF292 CD55 MED13 HSPA5 SLC38A2 NAP1L1 KMT2E MINDY2 ZBTB20 ERC2 AKAP9 EIF4G2 FOXP1 NCEH1 PPP1R15A PRRC2C
SMC3 ASPH ERO1A GOLGA4 WAC INTS6 OGA PABPC1 TTC3 EXT1 EML4 RBM39 ANXA1 CSNK1A1 RBPJ MED13L RTN4 B2M ANKRD12 PTK2 KDM3A ARIH1 ANKRD17 EZR ANKRD36C
RBM26 KTN1 ECT2 PHIP HIVEP2 FMNL2 PTPN14 RALGAPA2 ZNF638 CALU ARL4C QKI TNRC6B FNIP1 ANKRD36 ASH1L DDX46 PITPNC1 NFE2L2 EIF4A2 SPTBN1 ANXA3 BRD2 RICTOR NCOA3
GFPT1 YAP1 IARS1 ROCK1 TCF12 TRIO CTNND1 ZSWIM6 CLIP1 CCNY FGFR2 NAMPT SPAG9 HUWE1 IFI16 ARL15 VPS13A CRIM1 RABGEF1 XPO1 VPS13C UBC APLP2 ZFAND3 SEC31A

Decreased expression (100):
- B3GALT1 (beta-1,3-galactosyltransferase 1)
- AHNAK (AHNAK nucleoprotein)
- CPED1 (cadherin like and PC-esterase domain containing 1)
- PTMA (prothymosin alpha)
- INPP4B (inositol polyphosphate-4-phosphatase type II B)
- PDE4B (phosphodiesterase 4B)
- RBMS3 (RNA binding motif single stranded interacting protein 3)
- RPS6 (ribosomal protein S6)
- BMP10 (bone morphogenetic protein 10)
- TNFRSF11B (TNF receptor superfamily member 11b)
- MKI67 (marker of proliferation Ki-67)
- DLG1 (discs large MAGUK scaffold protein 1)
- CALM2 (calmodulin 2)
- GAPDH (glyceraldehyde-3-phosphate dehydrogenase)
- FLNB (filamin B)
- CACNB4 (calcium voltage-gated channel auxiliary subunit beta 4)
- SOX6 (SRY-box transcription factor 6)
- SLC1A3 (solute carrier family 1 member 3)
- RPL35A (ribosomal protein L35a)
- HJURP (Holliday junction recognition protein)
- UNC13A (unc-13 homolog A)
- CAMKMT (calmodulin-lysine N-methyltransferase)
- TMSB4X (thymosin beta 4 X-linked)
- PDE7B (phosphodiesterase 7B)
- S100A6 (S100 calcium binding protein A6)
- GLI2 (GLI family zinc finger 2)
- S100A4 (S100 calcium binding protein A4)
- RPLP1 (ribosomal protein lateral stalk subunit P1)
- NBEA (neurobeachin)
- TTC28 (tetratricopeptide repeat domain 28)
- EBNA1BP2 (EBNA1 binding protein 2)
- RPS21 (ribosomal protein S21)
- SDK1 (sidekick cell adhesion molecule 1)
- GSE1 (Gse1 coiled-coil protein)
- RPS19 (ribosomal protein S19)
- MTHFD1L (methylenetetrahydrofolate dehydrogenase (NADP+ dependent) 1 like)
- RPL34 (ribosomal protein L34)
- NFAT5 (nuclear factor of activated T cells 5)
- TOP2A (DNA topoisomerase II alpha)
- NEBL (nebulette)
- EVI5 (ecotropic viral integration site 5)
- PTPRG (protein tyrosine phosphatase receptor type G)
- PYGB (glycogen phosphorylase B)
- HSPB1 (heat shock protein family B (small) member 1)
- NAV2 (neuron navigator 2)
- PKM (pyruvate kinase M1/2)
- LOXL3 (lysyl oxidase like 3)
- GLI3 (GLI family zinc finger 3)
- CAMK1D (calcium/calmodulin dependent protein kinase ID)
- AGAP1 (ArfGAP with GTPase domain, ankyrin repeat and PH domain 1)
- NFIA (nuclear factor I A)
- SEMA3A (semaphorin 3A)
- HIBCH (3-hydroxyisobutyryl-CoA hydrolase)
- RPL11 (ribosomal protein L11)
- IMMP2L (inner mitochondrial membrane peptidase subunit 2)
- RPS13 (ribosomal protein S13)
- SERPINB6 (serpin family B member 6)
- GALNT10 (polypeptide N-acetylgalactosaminyltransferase 10)
- RPLP0 (ribosomal protein lateral stalk subunit P0)
- HMGB1 (high mobility group box 1)
- RFC3 (replication factor C subunit 3)
- TUBB4B (tubulin beta 4B class IVb)
- PLXNA2 (plexin A2)
- SLC25A6 (solute carrier family 25 member 6)
- CENPF (centromere protein F)
- CENPE (centromere protein E)
- ARID1B (AT-rich interaction domain 1B)
- GNB1 (G protein subunit beta 1)
- XXYLT1 (xyloside xylosyltransferase 1)
- PKP4 (plakophilin 4)
- RPL26 (ribosomal protein L26)
- GNB5 (G protein subunit beta 5)
- AFG2A (AAA ATPase AFG2A)
- LPP (LIM domain containing preferred translocation partner in lipoma)
- CD47 (CD47 molecule)
- ZNF407 (zinc finger protein 407)
- RPL35 (ribosomal protein L35)
- S100A9 (S100 calcium binding protein A9)
- PRC1 (protein regulator of cytokinesis 1)
- RPL23 (ribosomal protein L23)
- SH3D19 (SH3 domain containing 19)
- PLXNA1 (plexin A1)
- DOCK1 (dedicator of cytokinesis 1)
- LOC112694756 (uncharaterized LOC112694756)
- ZNF438 (zinc finger protein 438)
- CYB5B (cytochrome b5 type B)
- FAM114A1 (family with sequence similarity 114 member A1)
- RPL19 (ribosomal protein L19)
- ARHGAP11A (Rho GTPase activating protein 11A)
- SMNDC1 (survival motor neuron domain containing 1)
- RRBP1 (ribosome binding protein 1)
- SHC1 (SHC adaptor protein 1)
- IFITM1 (interferon induced transmembrane protein 1)
- RIPK2 (receptor interacting serine/threonine kinase 2)
- EIF4H (eukaryotic translation initiation factor 4H)
- FHIT (fragile histidine triad diadenosine triphosphatase)
- RPS27 (ribosomal protein S27)
- BCL2 (BCL2 apoptosis regulator)
- EEF1B2 (eukaryotic translation elongation factor 1 beta 2)
- TRAF3 (TNF receptor associated factor 3)
